GPR119 knockdown 96h HT29
Homo sapiens, Enrichr library L1000 Kinase and GPCR Perturbations

Set type: genes differentially expressed after knockdown, knockout, mutation or overexpression of the named gene
Resource: https://clue.io/

Up-regulated or higher (300):
GHRHR, CRHR2, RWDD2A, TM4SF20, LOC389906, STAMBP, LY9, ZNF675, FAM8A1, RND2, LIPG, LAG3, SEC24D, GOLGA8H, TEX13A, N4BP3, PCDHA5, HOMER2, LZTS1, SLC9A7, KLF6, SGPL1, FCER1G, CADM4, IKZF5,
PNPLA3, OR7A17, CRX, PPP1R11, GPATCH3, ADAM8, RPL13, DELEC1, GLRA1, HPR, VN1R1, OAZ3, DOK5, CXCL5, OMP, SERPINB4, DPY19L1P1, ATG12, ZNF22, COL19A1, HPS1, RRAGD, SLC38A3, FAF2, CRYBB1,
TANK, ZNF771, MMP25, HLA-C, SLC5A12, GTF2F2, S1PR1, INPP4B, LYPLA2P1, GTF3C4, RELB, METTL8, IGLV1-40, HOXA6, KCNK13, MRGBP, PPY2P, MPC2, TBC1D22B, RPL15, TGM2, TMEM156, LRP10, CDC42EP1, TBL2,
F3, HOXD9, GSG1, HOXC8, TMLHE, GLUD1, MAP1LC3C, TNFRSF9, IFNGR1, MAMLD1, PCDHGC3, UBXN4, CREM, CAPN1, SLC10A1, PGK2, TRIT1, CMKLR2, GK3, CALCRL, YARS1, RGS6, H2BC4, C19orf53, PHKB,
BRSK2, IGSF1, LILRA3, PIGB, ZNF3, CT62, HSPE1, HSD17B6, PRKAB2, TPT1, PTPN6, CHRNE, COA4, HMGXB4, ZMAT4, GNGT1, NABP1, SLC35A5, IRS4, COLGALT2, IKBKE, PDPN, CCNT2, RPRD1A, ACSM1,
ATOX1, SEPTIN6, STUM, SMARCA4, MRPS18C, NCR2, ZNF606, GUCY1A2, TSPAN1, XCR1, TREH, ZBED4, SLPI, SIGLEC9, VAMP5, ZNF493, FBXL5, DUSP21, CEP164, SOX18, DIDO1, TRIM27, GATA3, SERPINB10, PKNOX1,
CFAP44, LAMA5, SNTG2, ZNF551, CCDC170, TBX1, DNAJC16, HTR1A, IL5RA, BATF3, FGF8, CDK17, CROCCP3, TNNT2, P4HA2, CBARP, CLN6, CALCB, PRELID3B, ATXN7L1, DYRK3, KLF5, SNHG20, CDKN2D, FAM168A,
MAPKAPK2, MTSS2, FETUB, HCG4, DOCK6, RAB9BP1, CRNN, FUS, ITGB8, GRIK1, CAPRIN2, PKD2L2, RXRG, FGF22, TM4SF5, PPIL6, PEX16, UBR4, CLTC, SLC39A6, RFX1, AVEN, FIP1L1, ZC3H15, EIF4EBP1,
ZFR, PLA2G5, SYNPO, POU2F3, PAICS, RHOA, MS4A4A, SARDH, SHMT1, RPL7, DBF4, SEC61B, TJP1, CCDC92, ZFTRAF1, CNOT8, CBX2, TWF2, FAM224A, SETBP1, USP49, PHF20L1, TAS2R14, YIPF1, DTNB,
ACTR5, UPK3B, KCNC3, NOX3, RASAL2, ERF, ZCCHC14, UBE2D1, OR10H2, PPIEL, ASPSCR1, PRKD1, RSPH14, HOXD12, CPLANE2, CRIPT, POU4F3, CSAD, SPIDR, H3-4, SULT1A1, TRBC2, SPATA6, CD68, TPRA1,
OSTM1, COPE, SAT1, H2AC15, SLC6A2, RPL36, FAM53B, RABIF, PPIE, DUSP14, FTL, CTC1, CNTLN, PKDREJ, PNN, MAPRE3, RPS26, RNF17, LRIT1, CLEC3B, NDUFA3, ETV2, CRACDL, EEF1AKMT2, H4C7,
ANXA5, FOXD3, QTRT1, SLC25A44, FOXN1, ZNF813, FBXW11, LRRC1, CXCL14, ACADL, CBFA2T2, MDFIC, GAS8-AS1, ANKRD7, KLRC3, EGR4, GLB1L, ZNF428, BTN2A3P, CPLX2, SMIM2, HOXA4, DNAJC3, ABHD18, SGF29

Down-regulated or lower (300):
ABCC1, ABTB2, ACAT2, ACSM3, ADAM22, ADD1, ADTRP, AGO1, AGXT, ALOX5, AMHR2, AP3M2, APLP1, APPBP2, ARHGDIA, ARHGEF15, ARMCX4, ASPM, ATRAID, B4GALT1, BAGE, BCAM, BET1L, BICD1, BIRC2,
BTRC, CABIN1, CAPN10, CAPN6, CCDC15, CCDC33, CCN1, CCT8, CD2AP, CD4, CDC25A, CEACAM4, CENPM, CLEC4M, CLSTN1, CLSTN3, CNGB3, CNP, CNTNAP1, CNTNAP2, COG4, COL4A1, COL7A1, COLEC10, COMT,
COPS7B, CPA3, CREB1, CRELD2, CRLF1, CSF1R, CSTF2, CTDSPL, CTNNA3, CUL3, CUL7, CYB561, DDX1, DDX21, DIO3, DKFZP434A062, DNASE1L2, DPEP2, DPY19L4, DRC11, DSCC1, EDA, EFCAB11, EIF2B1, EIPR1,
ELK1, EPHB2, ERC2, FAM193A, FAM32A, FAN1, FASTK, FBXL18, FEN1, FEZF2, FGF16, FLJ11710, FN1, FOXA2, FOXC1, FOXE3, FSTL4, FZR1, GAB1, GABARAPL3, GALC, GCN1, GDF5, GINS1, GIPR,
GLRA2, GLS2, GNAT1, GPR15, GPR3, GPR63, GPX7, GREM2, GSTCD, GSTT2, GSTZ1, GTSE1, GYPE, H1-1, H2BC15, HADH, HCFC1, HDGFL3, HDHD5, HECTD4, HHLA1, HMGB3P1, HNRNPA0, HNRNPH1, HNRNPK,
HSPA8, HTR1D, HTR4, IAPP, ICMT, IFNA1, IFNAR1, IGH, IGHG1, INO80D, INPP4A, INTS7, IQSEC2, ITGB5, KCNC1, KCNC4, KCNE2, KHDC4, KIAA0509, KIAA0930, KIF18A, KIR2DL3, KLHDC2, KLK14, KSR1,
LBR, LILRP2, LIMS2, LIN28A, LMF2, LOC100131825, LOC100272228, LOC647070, LRRC15, MAPK11, MAPT, MAST2, MEAK7, MEP1B, MIA2, MLH1, MOCS3, MOGAT2, MRM1, MRM2, MRNIP, MSL3, MTOR, MTUS1, MYCBP2,
MYO19, MYO1A, MYO3A, MYOZ1, MZT2A, NAT10, NCOA2, NDE1, NIT1, NKX2-5, NLK, NLRP2, NRF1, NYNRIN, ODAD2, OGT, OR1D2, PACS1, PAPOLA, PAX1, PCDHA2, PCDHB1, PDCD1, PDE6A, PGRMC2,
PHTF2, PITX3, PKD1P1, PLA2G6, PLEK2, PML, POLE, POLR2H, PPP1R1A, PPP1R3D, PPP4R4, PRIM2, PRPSAP2, PRR34, PRRX2, PRSS53, PSG9, PSMC1, PSMC5, PTCD2, RAB31, RAD51, RAD54B, RAG1, RASA3,
RASSF9, RBPJL, REEP2, RELN, RFC4, RPL27, RPL29, RPL39, RPL7A, RPLP1, RPS10, RPS3A, RPS6, RRP1, RSPH6A, RTEL1, SAG, SAP130, SELENOT, SHPK, SLC22A4, SLC25A1, SLC25A17, SLC28A2, SLC5A6,
SLC5A7, SLC6A3, SLC6A5, SNCG, SPIN2A, SPINT2, SRGAP2, SRSF3, ST14, ST3GAL5, ST6GALNAC2, STARD8, STUB1, SUMO1, SUV39H1, SYDE1, SYT2, TAF6L, TECPR2, TEX13B, TFAP4, TFE3, TFEC, TFRC, TLL2,
TMEM109, TMEM184C, TMEM50A, TRGV5, TRIM46, TRPA1, TUBA1B, UBE2C, UEVLD, VEGFC, VSX1, VWA7, WDCP, WDR12, WDR62, WDR76, WIZ, XRCC3, YME1L1, ZC3H4, ZCCHC10, ZNF273, ZNF287, ZNF711, ZWINT
